LIVF001-002
Homo sapiens, Enrichr library LINCS L1000 Chem Pert Consensus Sigs

Set type: genes differentially expressed after treatment with a drug or compound
Resource: https://maayanlab.cloud/sigcom-lincs/#/Download

Up-regulated or higher (247):
ABAT, ABI1, ACAT2, ACP5, ADARB1, ADCY1, ADM, AHNAK2, AIDA, AKAP12, AKT3, ALDH1A1, ALDH3A2, ALDOB, ANPEP, ANXA10, ANXA4, AOX1, AQP9, ARG1, ASCL1, ASS1, BBOX1, BCHE, BPHL,
BRIX1, BTBD3, C2CD5, C3, CA12, CACNA2D2, CAMK2N1, CAMSAP2, CAPRIN1, CAPZA2, CASP3, CD83, CDC42BPB, CEACAM5, CENPU, CEP135, CHN1, CIRBP, CITED2, CLEC2B, CLMN, COL15A1, COL18A1, COL1A2, COL6A2,
COL6A3, COPS2, COTL1, CSNK1G3, CSRP2, CSTA, CTDNEP1, CTNNAL1, CXCL14, CYB5A, CYFIP2, DAPK1, DAXX, DDX3Y, DEPTOR, DLK1, DMBT1, DPYD, DSP, DST, DUSP10, EIF1AY, EIF3M, EMX2, EPS8,
EYA1, F5, FAM13A, FAM149A, FAR2, FBL, FBN2, FBXL14, FBXL5, FBXL7, FBXO11, FKBP1A, FKBP4, FSD1, G3BP1, GATM, GK, GNA14, GNE, GNG11, GOLGA8H, GPM6A, GPX1, GREM1, HACD3,
HHEX, HK1, HLA-DQA1, HOXC10, HP, HSBP1, HSD17B11, HSPA2, IFI16, IFT52, IFT81, INSM1, JARID2, KDM5D, KRT18, LAMA2, LAMA4, LAMC1, LRRC49, LYZ, MACF1, MAGEA3, MCM9, MET, MKKS,
MNAT1, MNS1, MPPED2, MS4A4A, MUC5B, MYCL, NANOG, NAV2, NCK1, NETO2, NISCH, NMU, NNT, NOTCH1, NOTCH2, NR2F1, NRN1, NUSAP1, OLFM1, PBK, PCNA, PCOLCE2, PDGFC, PDGFRL, PDZK1,
PFN1, PHC1, PHYH, PLAGL1, PLCB1, PLPP3, PODXL, POLE2, PON3, PPFIA4, PPP1R15A, PPP6C, PRAME, PRPS1, PRR15L, PTTG1, RAB11FIP2, RAB4A, RAD23B, RAD51AP1, RAI14, RANBP9, RASGRP1, RNH1, RPS4Y1,
RPS6KA2, RSL24D1, SALL1, SALL2, SCGB1A1, SCNN1A, SCP2, SDC2, SERPINA1, SERPINF1, SFN, SGCB, SH3BP4, SHC1, SLC12A7, SLC25A24, SLC39A8, SNCAIP, SNRPB, SNX11, SOD2, SORD, SPARC, SPART, SPINK5,
SSBP2, ST6GAL1, STC1, STK38L, STX6, SUB1, SULF1, SUMO3, TACC2, TBC1D31, TCF12, TDO2, TFF1, TFF3, TFPI, TFR2, THAP11, TMEM123, TMEM176A, TMEM176B, TMEM230, TMEM45A, TMEM47, TNC, TNFRSF11B,
TNFRSF21, TNIP1, TOX3, TPM4, TRAF5, TRAPPC3, TTC28, UBE2E1, UGP2, ULK2, USP9Y, UTP18, VCAM1, VIM, WASF1, WDR41, WFDC2, XYLT1, YME1L1, ZCCHC14, ZDHHC6, ZSCAN18

Down-regulated or lower (248):
APOL6 SFRP1 BUD23 SOWAHC EPHA4 SLC5A6 IFI27 PLAU KLK6 SLC6A14 YIF1A SST METTL5 PADI2 TPD52 SLPI SCG2 SLC35A3 ELANE GLIPR1 DEFA4 LST1 EIF5B MYBPC1 CDK2AP2
PARP2 PSMA7 CLC DHCR7 TFDP1 RNF6 CTDSPL CLCA1 MXRA8 HBEGF ANKRD46 FXYD3 MRPS33 AMIGO2 SLC37A4 CRABP2 ISG15 PALMD SMC1A MGP BST2 AIM2 ECM1 IFI44L ARHGDIB
CHCHD3 NINJ2 ADRB2 OSGEP AZIN1 PRKAR2B PLAAT4 MRPL57 NPY ACSL5 REEP1 GABRP MRPS16 DNAJB6 STYXL1 DHCR24 GMFG SARAF ACSL3 SCUBE2 VCL STT3A PRKCQ DNAJC6 MZB1
TECR MMP7 DNAJC9 GNA11 PRKCZ S100A2 GNA15 JAG1 APOBEC3B KCNK3 CA2 ALOX5 ALCAM METRN HES1 CASP7 VAT1 DOCK9 TBL1X TAC1 CYBB SLC26A2 CDA SMAD3 HBD
MALL UCHL1 DNAJA3 CNOT4 CYP1B1 ATP1B3 KLHL21 MAMLD1 SPP1 THOC2 ITPRID2 PLAT STUB1 APOD ZNF593 SRPX2 ATP5MC3 ATP10A PAWR CAMK2G ABCC5 CTSG DDX21 HERPUD1 ITGAV
SSR4 S100A7 CLEC11A TMX2 FKBP11 HAT1 RARRES1 TBX3 GZMA PGAM1 POU2AF1 GALNT3 NR2F6 LAPTM4B DYNC1I2 RAC2 SSB GPD1L TSPAN13 NSDHL CST7 CNPY2 ID3 E2F2 INTS6
NKG7 USP25 NR4A2 TXNIP GPR20 STARD7 S100A8 ZNF185 FASTKD1 ABCB1 FKBP2 NDUFB7 IFI6 MPHOSPH8 TARP HLA-DRB1 RBM26 MAGT1 PSAP LY75 MPZL2 ID1 S100P RAB31 AQP1
RNASE3 GHITM IGFBP2 TENT5A CHI3L1 STK3 GNLY TCTN2 BTD ATF3 P4HB DKK1 VCAN ALDH1A3 CIAO3 GTPBP3 NDUFB8 MYO1B NKX3-1 IFI30 EIF2S3 TM4SF1 NDRG4 CLU SFRP4
INHBB SEC24C CCN2 NAAA PMEPA1 ORMDL2 CD8A SLC39A4 ANXA3 KLK5 BAZ1A PPIG DGAT1 TSC22D1 FICD KLF5 ATP5MF GLA OAS1 GJA1 MYBPC2 MRPL33 SOCS2 UBE4A TLR4
PDXK P4HTM MRPL28 PRTN3 KRT19 LMO3 PLAC8 BAD TSLIG3A SERPINB1 GALNT7 CYTL1 TNFRSF12A VTCN1 NUDCD3 CRLF1 BGN TAX1BP3 EFNB2 NDUFA8 IFIT3 CX3CR1 DLG5
